Organism: Homo sapiens
Source: Enrichr library LINCS L1000 Chem Pert
Set type: genes differentially expressed after treatment with a drug or compound
Resource: https://clue.io/

Up-regulated or higher (106):
ABCA4, ABI2, ANAPC5, ANXA7, AQP9, ARID4B, BLTP2, BTG1, CALCRL, CCKBR, CD4, CD80, CDC40, CEP104, CFAP68, COCH, CRTAP, CTSE, DDX18, DDX19A, DTL, FGFR2, GABBR2, GADD45B, HTR5A,
ICAM2, IER3IP1, IGF1R, IL22RA1, IL2RB, IMPDH1, INE1, INO80B, ISL1, ITGBL1, JMJD7, KAT7, KAT8, KAZN, KCNJ12, KERA, KHDRBS3, KIF22, KNG1, KRT31, LOX, MEIS3P1, MSX1, MVB12B, NBR1,
ODAD2, OSBPL7, PAGR1, PATJ, PDIA5, PLSCR2, PLXDC1, PLXNB1, PODXL, POU3F2, PPFIBP2, PPIA, PPM1H, PRNP, PRR14, PRY, PSG3, PSMB5, PTMA, PWP1, RB1, RFPL2, RFX1, RIMS2, RNASEH2A,
RTN3, SEC63, SLC11A2, SLC22A1, SLC29A1, SLC30A10, SLC38A6, SNHG20, SOD2, SQLE, SRC, SRPK3, TALDO1, TANC2, TAX1BP1, TCF20, TCF3, TGM2, TIMP3, USP6NL, YIPF1, ZNF629, ZNF821, ZNF83, ZNF839,
ZNF93, ZNHIT1, ZNRF4, ZP2, ZPBP, ZRSR2

Down-regulated or lower (84):
PTGS1, BHMT2, NALF2, AKAP8, CBFB, CASP2, ABCF3, LINC01565, PUM2, FDFT1, CSTF1, DNAJC4, TNFRSF4, FKBP4, EP300, PVRIG, PSMC6, CACNA1I, ALOX5AP, CDC14B, H2AZ1, B3GALT1, TMEM109, GTSE1, BTC,
ANKRD12, CHD3, CASP3, ESS2, AKT3, SCARB1, ZMIZ1, FLT1, CHD8, CYP4B1, TIPARP, CLN3, HLA-DRA, CEP135, COL9A2, CEP83, USP14, ESRRA, ATG3, ALDOA, CLEC1B, AP1M2, ABCG1, ARHGAP25, CASKIN2,
CCL5, CCHCR1, GP2, DHRS2, DR1, BMP6, CFLAR, DAXX, CACNB1, EHMT1, CHD7, GTPBP1, BBS4, CD86, ARMH3, ABHD2, GAR1, DCAF6, DOCK6, ADAMTS9, DSP, CDADC1, CADM3, CD81, GABRA4,
OGFOD2, HADH, BNC2, TOR1A, PTPRJ, ALDH9A1, ELK4, HEG1, FAM163A

Gene set: CPC019 A549 6H-BRD-K06405410-10.0
